Set: melanoma DOID-1909 human GSE6887 sample 948
Species: Homo sapiens
Database: Enrichr library Disease Perturbations from GEO
Study: GSE6887
Set type: genes differentially expressed in disease samples or models against controls
Resource: http://www.ncbi.nlm.nih.gov/geo/

Up-regulated or higher (263):
ABCD2 ADAR ADGRA3 ADGRG3 ADRB1 ADTRP AHR AHSP AKAP5 ALDH1A2 AQP3 ARAP3 ARMC2 ART1 ASIC2 B3GNT5 B4GALNT4 BMP6 BROX CADM1 CAMK2N1 CAMK4 CASR CBLN1 CBR3
CC2D1A CCDC186 CCL20 CCL3 CCNE2 CCNJL CD160 CD28 CD40LG CDCA7 CDH1 CDK20 CDK2AP1 CDKL5 CDKN2B CENPI CITED1 CLDN5 CLEC4G CLEC5A CLGN CLHC1 COL18A1 COL4A4 COL5A3
COMP CRISPLD1 CRLF1 CST6 CTNNAL1 CXCL1 CXCL2 CXCL5 CXCL8 CYP4F12 CYTH3 CYTL1 DLG3 DNAI2 DOCK4 ECSCR EFHC2 ELAPOR1 ELMO1 EPHA4 EPS8L1 ESPN F2R FASN FBXL16
FBXL2 FCN2 FGF2 FGFR1 FRY FURIN GABARAPL1 GABBR2 GBX2 GDAP2 GEM GLIPR1L1 GOLIM4 GPR143 GPSM1 GREM2 GRID2 GRM4 GRP GSDME H1-3 H2AC8 H2BC1 H4C2 H4C3
HCAR3 HERPUD2 HRCT1 HRH1 HRK HTR1F IL1R2 IL2 IL36G ITGB6 ITIH2 JADE3 JCHAIN KIF11 KIR2DL2 KIT KLHL2 KRT1 KRT6A KRTAP11-1 LATS2 LDB3 LDLRAD4 LDLRAP1 LGALS1
LIMS1 LIN54 LINC01587 LIPH LMO3 LMX1B LOC100507431 LOC338620 LOC84843 LPP LRFN1 LRP2 LRRC4C MAN1A1 MARCO MELK MEX3B MGC24103 MOGAT1 MTSS1 MYB MYBPC1 MYH13 MYO10 NALF2
NAMPT NCAPG NCS1 NDRG1 NGB NLRP2 NOL10 NPTX1 NR2C2 NTRK1 NTS NXPE1 OCLN OCM2 OGT OLAH OR2C1 OR51I2 OR5B12 OR9I1 PABPC1L2A PDCL2 PDE9A PDGFB PERP
PGAP3 PHF8 PHLDA2 PHLPP2 PLCE1 PLEKHA5 PLIN2 POTED POU3F2 POU4F1 POU4F3 PPEF1 PRB1 PSD3 PTGR1 PTPDC1 RAB15 RAI2 RAP2C RAPGEFL1 RARB RARRES2 REST RHAG RNF180
ROBO1 ROS1 RTN4R S100A10 SASH1 SCRT1 SEC14L5 SEPTIN5 SERINC2 SERPINA5 SERPINB13 SLC17A2 SLC23A2 SLC27A2 SMPDL3A SOD2 SOX11 SPINK2 SPP1 SSPN ST8SIA1 ST8SIA3 STAC STYK1 SYNGAP1
TCEA3 TGFBI TGFBR3 TIMD4 TLN2 TLX1 TM4SF19 TMEM158 TMPRSS11D TNFRSF17 TOX TP53I3 TRIB3 TRIL TRIM43 TSHZ3 TTTY8 TXN UGT2B7 USP2 VAMP1 VASN VCAM1 VCAN VCX3B
VLDLR VMA21 VMO1 WNT3 WNT8B ZBTB10 ZBTB37 ZCCHC14 ZNF165 ZNF286A ZNF365 ZNF462 ZNF682

Down-regulated or lower (337):
MDGA1, WDR17, LRRC36, NBPF14, IGHA1, IFI35, TM2D2, EPSTI1, GAL3ST1, ISG15, SLC43A2, GASK1B, PLBD1, MYOM2, ALX4, RASSF5, SLC7A8, IL18, OAS2, HOXA7, GLCE, GSG1L, PF4, SIGLEC5, SNIP1,
IDO1, OASL, USF1, TAS2R1, OSR2, ITGA4, CST3, LGALS2, GP5, UBQLNL, AK4, TRIM34, APOC1, FAM86C1P, CNGA3, MYPN, USP44, MX2, KHDRBS2, RBMY2FP, ALPG, FANCL, P2RY14, CD180, HERC5,
CXCL11, WNK4, ASGR1, RTP4, KLK12, LAMP3, LGMN, KBTBD3, RERG, ZBED8, TCTN1, MYH4, EIF5A, PRKG2, FUS, APOBEC3G, JAM2, WBP2NL, TLR7, FDCSP, VRK3, HELB, ITGA6, UACA, UBE2L6,
BRINP2, ZNF618, MBD5, PTPN9, LAP3, GABRA4, ME1, LGALS9C, CMPK2, IRF9, SLC26A2, PDE6H, NEXN, APOL6, PTH2R, ZNF189, CD163L1, GNPTAB, TAFA5, COL7A1, TNFSF10, FBLN2, FOLR3, CD38, GBP4,
ZFP37, TMEM204, LY6E, ARPC4, FBXO45, ELOA2, AGT, SPATA4, ZNF396, IFI44, WFDC13, OR2G3, SEMA4C, PSPHP1, IFT70A, FZD2, PARP9, DSP, NME8, CALR3, SMURF2, CHI3L2, SDK1, SAMD9L, ZNF112,
FKBP9, TBC1D8B, CLCA1, DSPP, C1orf159, SYT6, PTGS1, JAML, DHX58, DNAJC28, MAPDA, PLXND1, HOXB2, CNN3, CD72, SPAG17, DAPL1, LRRC45, DDI1, ANKRD22, LRRC23, RBM11, RSAD2, WNT16, NLRP8,
SAMD9, MNDA, GNB4, SLC25A27, STAT1, RORA, DAGLA, KCNA4, EFCAB3, TSPAN33, PRSS55, ADCY2, PAQR8, LRRC18, DDX60, NDNF, POLDIP2, PARP12, TENM4, SPATA18, KARS1, SELENOP, BOD1L2, OAS3, OR4K2,
BCAT1, SERPING1, KIAA0040, IST1, AFM, TNFRSF25, TMEM132A, USH2A, USP18, BST2, GPM6A, SLAMF8, GIMAP5, NUFIP1, XAF1, CEP19, PPP4R1, GSTA2, ZNF653, RNASE8, CMTM5, MS4A6A, DISC1, GIMAP1, SLC38A11,
TOM1, ALDH2, CABYR, C5AR1, ZNF354C, PRSS54, TSPAN19, IL26, OR1L6, PIK3CD, ZNF683, MAP3K1, SGSM3, CASP8, SPINT3, PLCB3, DNAJC5B, CDKL2, GBP1, ZNF441, IL12A, PDK4, COL6A1, NTN1, PCDHB5,
IRF2, SLC2A3, CXCL9, BEST1, KCNQ5, EWSR1, RASGEF1B, OAS1, IFIT2, FBXO6, DSG1, TMEM125, IFI27, KCTD5, ST3GAL5, SPINK6, UNKL, WDFY2, PPIL6, HDX, OR8H3, ESR2, BATF2, TMEM130, SPATS2L,
PTX3, OR51B4, PLA2G4A, DDIAS, SLFN5, ZBED8L, NXPE4, TCIM, KANK3, LOXL3, AKR1D1, CCDC121, IFI44L, SILC1, MOV10L1, PLSCR1, TTN, PDGFRB, SARS2, IKBKE, RRP7A, A2M, CD1D, ISL1, LGALS9,
STAG3, LNX1, MAPK8IP1, CD74, CYP2J2, OR10D3, PABPC4, RAB4B, IMPA1, POFUT2, VIRMA, GIPC2, EXD1, SLCO2B1, EIF2AK2, RHOBTB3, PPP1R36, GPS1, EPHB3, RICTOR, APPL2, IGSF3, IFIT3, MX1, GLDC,
PALMD, SLC26A7, FGL2, GZMK, TRIM5, CHST1, CXCL10, FGFRL1, HESX1, CTTNBP2, FOS, ZNF2, TNFSF13B, ACP2, RAB42, GINS1, LINC00324, KCNG1, XKR3, ZBP1, F2RL1, DTWD2, UAP1L1, PLXDC1, FADS1,
CNTN4, SAMHD1, CPVL, FAABTP, HOXC12, NPB, THTPA, RNF32, PRRC2A, IFIT1, ACBD5, GDAP1
